Organism: Homo sapiens
Source: Harmonizome dataset LINCS L1000 CMAP CRISPR Knockout Consensus Signatures
Set type: gene perturbation
Association: gene-gene associations by differential expression of gene A following perturbation of gene B
Measurement: gene expression by L1000 assay

Increased expression (249):
GAPDH, S100A8, GNAS, CXCL8, PROM1, PLAAT3, S100A9, TFPI2, TIMM22, DNMT3A, MBD1, KRT7, ANXA1, PLLP, ISG15, ATF3, MX1, PABPC4, IFIT1, DDX21, DKK1, TNFRSF10B, IPO13, HSPA1A, SYNGR3,
SLPI, BAG3, MX2, MKNK2, ZNF281, MGLL, MTUS1, TCN1, MAP1LC3B, SLC1A1, LCP1, RPS27L, NT5E, CD55, SERPINB2, PXDN, COL10A1, AMIGO2, ADGRG6, APOD, RBMS1, IER5, LY6E, MT2A, KLK10,
FOXD1, VTCN1, MBD2, IL1RN, UCP2, KRT23, GALNT14, G0S2, AREG, PERP, SGK1, RBM34, EFNA1, CLEC11A, UBE2B, DYNLL1, ASS1, ANXA3, ISG20, MT1X, DNAJA1, TM4SF1, COBL, FXR1, SLC6A14,
ZNF512B, IFIT3, YBX1, IRF7, HSPH1, TNIP1, SP100, F2RL1, CRIP1, ELF4, TFPI, MT1H, LMO2, MAGEA3, VAMP8, GPRC5A, KIAA0040, THBS2, CAB39, WASF1, DBN1, SLC31A2, CYP4B1, HBB, LRRFIP1,
PELI1, EEF1D, TGFA, OAS2, CLDN10, LPIN1, DTX4, PRRG1, HERC5, LDHB, SLC35F2, NXN, TRIM29, ELK3, SCGB2A1, PAPSS2, KIF13B, FNDC3B, CCNA2, MRPL18, DEFB1, ARPC5L, KRT19, GSTM3, WWC1,
NOLC1, GPX7, MAPT, SP110, PABPC3, HSPA6, LCN2, PITX3, ELANE, SLC20A1, UGCG, IFI6, KLF2, DDIT3, RRAGD, GNG5, SLC25A6, SPRR3, MT1HL1, RABGGTB, COX5A, BAMBI, ETV5, GABRP, SAMD4A,
RUNX1, TCIM, STX3, ARHGAP32, MN1, KLF11, SPINT1, ANK3, KCNJ15, EFHD1, VPS51, BTF3P11, AHSA1, UPK1B, EHD3, FTH1, ARMCX3, IFIT2, DHRS9, GADD45A, PLEKHB2, SCGB2A2, RGS19, PHIP, DEPTOR,
PNMA2, KCNJ16, TACSTD2, LAMP5, PPP1R16B, CNOT4, IFI44, HIP1R, JUP, UQCRH, UBXN1, EIF4A2, MT1G, PPP1R14B, BAD, XAF1, SWAP70, PRPF4, MICB, BHLHE41, JMJD6, KDSR, DENND3, RAB29, ALDH3B1,
GAPVD1, TRIM14, FDX1, YRDC, TXN, KLK11, FLRT3, TREM1, HEATR1, SERPINA5, TCP1, CX3CR1, WIF1, FGF1, FAM53C, MAFG, RHOBTB1, SCPEP1, TPP2, MAMLD1, ATP5MG, PARP12, OAS1, KLHL24, JPT1,
PPP1R1A, RASSF2, DNAJC6, ELF1, LAT2, CDV3, MME, HSF1, SGCE, FN1, GULP1, BID, LIMCH1, OAS3, RPS14P3, OXTR, TTC9, MZT2A, LACTB2, SETX, OGFRL1, ANKRD11, PMAIP1, CYBA

Decreased expression (249):
JCHAIN, USP7, TM9SF3, CXCL9, CDH3, EPHB2, POLG2, PLPP3, FGL2, LCK, SIRT3, NUCKS1, ZDHHC6, TMEM14A, GSTA4, COL1A2, ANO10, CD8A, GPM6B, ID4, ENO2, A2M, MMP12, PCP4, ID1,
SERINC5, PRUNE2, TGFBI, GRIA2, CHI3L1, GZMA, SLAMF7, SLC16A1, GSTT1, HMGCS2, PLA2G2A, SRD5A1, LTB, TRAF5, HELLS, PGAM1, NES, SOX9, ADAMDEC1, CD40, SPARCL1, TMEM176B, TFF3, C1R, EFNB2,
NCAM1, TARP, SELENBP1, HLA-DQA1, CCL4, AKR1B10, LEF1, SORD, CLU, SELENOP, DEFA5, CCR5, XCL1, ACTC1, RHOBTB3, RAP2A, CDH1, OLFM4, RNF43, SRSF1, TMEM176A, EGLN3, CLCA1, CCNB1, DYNC1LI2,
GCLC, C1S, NELL2, FOXF1, SGMS1, PID1, C1QA, DEFA6, BCHE, PRDX2, EREG, CD3D, SERPINB9, TMEM106C, CD2, SFRP1, TRMT5, DLGAP5, ALDH2, CHST2, CPA3, TMEM106B, IL13RA2, BEX3, RNASE6,
ATP10D, RXRA, APMAP, BMPR1A, CCDC47, CXCL12, LUM, EIF5A, KIF11, CDC20, NBL1, NTS, CD9, TOP2A, NFATC3, ATP2B4, GZMB, RANBP1, ZBED5, LY6D, IMPA2, UBE2N, PSRC1, MYCL, GANAB,
GBP1, DACH1, LGR5, ANG, ENPP2, NOC3L, PDZRN3, ATP8A1, CXCL13, GZMK, SLC26A2, RTN1, ITGAL, CLEC10A, ABLIM1, ECI2, COL4A5, TCEAL9, CPS1, CXCL11, CXCL10, TMEM168, PCSK1, SPON1, RCAN2,
PLVAP, CD3E, HP, NKG7, REG3A, ESR1, FRZB, EPHX2, HOXB6, CH25H, CALML5, IL2RB, ID3, GIMAP5, SIAH2, CADM1, DHRS11, IGFBP4, DLK1, CDC42EP3, ARB2A, EIF2AK2, SSBP2, CREB1, KIF1B,
PDGFRA, CHI3L2, CETN2, DENND2B, PPP3CB, COL6A2, RAPSN, BIRC5, HNRNPH3, MAP2K6, HMGB2, EPHX1, NUDT6, GPR183, CST7, VPS45, GLIPR1, PRC1, HNRNPA3, MRTFB, NDRG3, ATP7A, TIA1, ARL4A, FXYD6,
CDC42EP4, ZWINT, RAD23B, AMT, CACNA2D2, AMD1, CHEK2, TOX3, ACSL5, LUC7L3, FCER2, HNMT, ENTPD1, UBL3, LPXN, SDC2, DDHD2, KRT1, POLE2, NMU, NSMCE4A, PRKACB, FCER1A, SPOCK2, H1-0,
SERPINE2, AURKB, CEP55, BCL11A, SRC, CPVL, AP1S2, IL2RG, CDC6, HMGN4, FBXL7, PDE4D, TXNIP, VPS72, PRF1, ITGAE, RNASEH2A, TBX3, PIP4K2A, MAD2L1, FECH, CEP15, MICU2, PSMB9

Gene list: RMI2
RecQ mediated genome instability 2. RMI2 is a component of the BLM (RECQL3; MIM 604610) complex, which plays a role in homologous recombination-dependent DNA repair and is essential for genome stability (Xu et al., 2008 [PubMed 18923082]).[supplied by OMIM, Nov 2008] (NCBI Entrez Gene Database, 116028)
Link: https://ncbi.nlm.nih.gov/gene/116028
